estradiol 5757 mouse GSE2195 sample 3620
Mus musculus, Enrichr library Drug Perturbations from GEO

Study: GSE2195
Set type: genes differentially expressed after treatment with a drug or compound
Resource: http://www.ncbi.nlm.nih.gov/geo/

Up-regulated or higher (380):
2410002F23Rik 5430421N21RIK Actg1 Actg2 Actr3 Adrm1 Agpat5 Akt1 Alad Alas1 Amd2 Angptl2 Anp32b Anxa2 Anxa6 Arf1 Arglu1 Arhgap39 Arhgdia Arl2bp Arpc2 Atf1 Atf3 Atf4 Atf5
Atl2 Atp1a1 Atp6v0c Azin1 Bag2 Bcar1 Bcat1 Bdkrb1 Bhlhe40 Btg2 Bud31 Bysl Capn5 Cbfb Ccn1 Cct3 Cdc42 Cdc42se1 Cdk2ap1 Cdkn1a Cdkn1c Cdr2 Cdr2l Cebpa Cebpb
Cebpd Cebpz Cfl1 Chd1 Ckb Cltc Cnbp Cnn1 Col6a3 Copb2 Cops8 Coro1c Csnk1a1 Cstb Ctps1 Ctsb Cxxc5 Cyc1 Cyp2s1 D430019H16Rik Dab2ip Dcaf1 Ddx21 Ddx5 Dennd5a
Dnajb1 Dusp1 Dvl1 Dynll1 Efnb3 Egr1 Eif1 Eif1b Eif2s1 Eif3c Eif3d Eif3g Eif3j1 Eif4a3 Elavl1 Elf3 Ell Elovl5 Eng Eno1b Erdr1x Erh Errfi1 Etf1 Etnk1
Ets2 Eya2 Ezr F3 Fam20c Fam98a Fasn Fhl2 Fkbp11 Fkbp4 Flnb Fos Fpgs G3bp1 Gadd45a Gadd45g Gapdh Gar1 Gas6 Gdf1 Gdf15 Ggta1 Glce Gm7334 Gnai2
Gng12 Gng5 Gnl3 Golph3 Gorasp2 Gps1 Gpx3 Gsk3a Gsn Gspt1 Gtpbp4 H1f10 Hba-a1 Hbb-b1 Hbb-b2 Hbegf Hdac6 Hdlbp Herpud1 Hif1a Hip1r Hmgb1 Hnrnph1 Hopx Hpcal1
Hsd17b11 Hsp90aa1 Hsp90b1 Hspa1a Hspa1b Hspa5 Hspa8 Hspa9 Hspb8 Hsph1 Htra1 Iars1 Id1 Ier2 Ier3 Il17ra Inhbb Inpp5a Inppl1 Isyna1 Itpk1 Jmjd6 Jtb Jun Junb
Jund Jup Klf4 Klk1b22 Klk1b9 Krt85 Larp1 Lats2 Ldha Ldlr Litaf Llgl2 Lrrc59 Lrrc8a Mad2l1 Map7d1 Mapk6 Mapkapk2 Marcksl1 Mark2 Mat2a Mcl1 Mdfic Med10 Micos10
Midn Mir686 Mknk2 Morf4l2 Mrfap1 Msrb1 Mt1 Mt2 Myh9 Myl12a Nab2 Ncor2 Nfe2l1 Nfkbia Nhp2 Nop2 Nop56 Nop58 Nr4a1 Nrip1 Nrp1 Nrtn Nt5dc3 Nucleolin Nup50
Otud4 P4ha2 Pabpn1 Padi1 Padi2 Pcbp1 Pcp4l1 Pdk4 Pdxk Perp Pgr Phlda1 Pim1 Pim3 Plet1 Plk2 Plk3 Pnp Pnpla2 Pom121 Ppp1cc Ppp1r15a Ppp1r15b Ppp4c Pptc7
Prkcd Prr5 Prrx2 Psma6 Psmd3 Psmd6 Psmd7 Psme3 Ptges Pgf Ptma Ptp4a1 Ptpn1 Ptprs Ptpru Pttg1ip Rab5if Ramp3 Ran Rap1gap Rasd1 Rasip1 Rassf5 Rbpms Rela
Rgs3 Rhob Rhoc Rhou Rnasek Zfp36 Rnf4 Rps23 Rrbp1 Rrp1b Rrs1 Sar1a Saraf Sec13 Sec16a Sec61a1 Selenot Senp3 Septin9 Serp1 Sf3a2 Sft2d1 Sgk1 Sipa1l2 Slc12a4
Slc25a25 Slc25a36 Slc25a39 Slc2a3 Slc39a7 Slc3a2 Slc41a1 Slc66a3 Slc6a13 Slc7a5 Smoc1 Snrk Snu13 Socs1 Socs2 Socs3 Sox18 Sprr1b Spsb1 Srebf1 Srm Srp68 Srrt Srsf2 Srsf5
Srsf6 Ss18 Ssr3 St6galnac6 Stat3 Stat5a Stk40 Surf4 Svil Synpo Tfcp2l1 Tgfb2 Thrap3 Timm17a Timm23 Tinagl1 Tiparp Tle3 Tmprss2 Tob1 Top1 Tor1aip2 Tra2b Traf4 Trim27
Tsr1 Tubb6 Twist2 Txnl4a U2af1 U2af2 Ubc Ube2n Ube2r2 Ubl3 Ubtf Unc119b Unc45a Uqcrq Utp4 Vapa Vegfa Wdr1 Wdr43 Wfs1 Wnt4 Wsb1 Wsb2 Wwc2 Ythdf1
Ywhag Ywhaz Zfp36l2 Zfp598 Zfpm1

Down-regulated or lower (220):
Eid1 Ndp Arl6ip1 Gm10845 Pcyox1 Gm11353 Rere Pltp Dpt Rac1 Gpc3 Ltbp4 Mid1ip1 Rpl22l1 Ptch1 Cox7a2l Myl12b Rps3 Kcnj8 Rps11 Rpsa-ps10 Ppp2r5c Hadh Dennd2b Sparcl1
Apoe Ypel3 Rps18-ps6 Aqp1 Rpl23a Ubb Vkorc1 Tmsb4x Ramp1 Rpl7a Nrep Wfdc2 Aimp1 Mgp Tcf4 Anxa5 Ctsl Lta4h Rpl21 Dbndd2 Sesn1 Rpl3 Gm15772 Isoc1 Tpm1
Tle1 Plp2 Ifitm3 Fzd2 Hoxa11 Krt19 Sfrp2 Npm1 Msx1 Cldn5 Cited2 Rpl41 Gtf2i Anapc11 Marcks Sox4 Thrsp Gpam Reck Fam171a1 Laptm4a Cnn3 Col1a1 Sparc Plac8
Ptger4 Gdf10 Ccnb2 Penk Rps19 Il10rb Gas1 Rpl27a-ps4 Mylk Thy1 Gabarapl1 Tmsb10 Trim25 Lbp Rps27rt Cst3 Akr1a1 S100a6 Ctsd Tubb5 Acaa2 Tnfaip8 Dio2 Ly6c1 Vps28
Rps5 Rps3a1 Pkdcc Atp5c1-ps Igfbp3 Dap Serping1 Rabac1 S100a10 Efnb2 Maf1 Txnip Pcp4 Rad21 Fstl1 H2ac6 H1f0 Hk1 Col4a2 Hdac5 Rin2 Rack1 Rpl10 Numa1 Ppib
Sox17 Rps15a Npnt Lum Rnf167 Rplp1 Anxa1 Kctd12 Psd Dbp Zbtb16 Ergic3 Csrp2 Tsc22d1 Wnt5a Mdk Ctdsp2 Tbl1xr1 Lsp1 Myadm Pabpc1 Mmp14 Rpl37 Tpt1 Rpl6
Eef2 Rpl36 Cd24a Wdr6 Rplp0 App Cog6 Rpl28 BC094435 Stmp1 Lmo4 H2az1 Cavin3 Tmem119 Ly6e Tgfbi Atp5if1 Mxd4 Cavin2 Ech1 Arhgef25 S100a11 Rpl7 Rpl27a Plat
Hdc Gstp1 Rps6 Mcam H1f2 Dync1i1 Marveld1 Rnase4 Rgs2 B2m Rps26 Rflnb Irf6 Rev3l Ptms Znrd2 Papss1 Fmo1 Rps10 Col3a1 Psap Rarres2 Myh11 Apcdd1 Tgif1
Tcf21 Tuba1a Islr Col5a2 Dcn Postn Btg1 Igfbp6 Hcfc1r1 Ybx1 Pnrc2 Calb1 Gm6570 Tpi1 Dnaaf10 Rpl10a Laptm4b Id2 Pgrmc1 Tmem176b
